# BRD-A06352508_SB 218078_HCC515_24.0_h_10.0_um

Organism: Homo sapiens
Source: Harmonizome dataset LINCS L1000 CMAP Signatures of Differentially Expressed Genes for Small Molecules
Set type: small molecule perturbation
Association: gene-small molecule associations by differential expression of gene following small molecule perturbation
Measurement: gene expression by L1000 assay

Increased expression (115):
1060P11.3, AHNAK2, ANO1, AREG, ATF3, BAG3, BTG2, CD52, CDKN1A, CLCA2, CNOT4, CSTB, CTSB, CXCL1, CXCL2, CXCL3, CXCL8, CYTIP, DDIT3, DEFB4A, DNAJB1, DNAJB2, DSC2, DUSP5, EFNB2,
EGR1, EREG, ESR1, FAM50A, FOSB, FOSL1, GADD45A, GEM, GNPDA1, GPRC5A, GREM1, GUSBP11, H2AC25, HBEGF, HMOX1, HSPA1A, HSPA6, IER3, IFI27, IFI44, IFI44L, IGFBP3, IGHM, IGKC, IGKV1-5,
IGKV4-1, IGL, IGLJ3, IL1RN, IRAK1, ISG20, JMJD6, JUN, KLF4, KLF6, KLK10, KLK7, KRT16, KRT6A, LAMC2, MAFB, MCOLN1, MICALL1, MMP1, MMP10, MX1, NCF2, NEAT1, NEU1, NOAZFP,
NRIP1, NUP58, NUP85, PHLDA1, PI3, PILRB, PMAIP1, PPIF, PPP1R15A, REEP5, RELB, RGCC, RGS2, RHOB, RRAGD, S100A2, S100A7, SAT1, SERPINB2, SERPINB3, SERPINB4, SERPINB5, SFN, SLC39A4, SLC6A14,
SOCS2, SPRR1A, SPRR1B, SPRR3, SQSTM1, TNFRSF10B, TNFRSF12A, TUBB2A, TUFT1, UAP1L1, UPP1, VAT1, XIST, ZFP36L2, ZNF185

Decreased expression (139):
ABCC3, ABCC4, ACTA2, ACTG2, ADAM10, ADIRF, AGR2, AKR1C3, AMIGO2, ANPEP, APOH, AZGP1, B3GNT1, BICC1, C5, CA12, CADM1, CD200, CD99, CDH1, CDH11, CDH2, CFI, CNN3, COL11A1,
COL4A1, COL4A2, COL5A1, COL6A3, CRABP1, DCN, DKK3, DPYD, EFEMP1, ELOVL5, ENPP1, ETV1, FBLN1, FBN1, FCGBP, FGA, FGB, FGG, FN1, GALNT1, GLRX, GNG11, GPC3, GSTA1, GYG2,
HEG1, HES1, HEY1, IGFBP1, IGFBP4, IGFBP5, IGFBP7, IL6ST, KLHDC2, LAMA4, LAMB1, LGR4, LIMCH1, LOX, LRRC17, MAGED1, MAOA, MGP, MMP9, NEDD9, NID2, NNMT, NPY1R, NQO1, NUAK1,
NUPR1, P3H2, PAPSS2, PDGFD, PDGFRA, PEG10, PFDN4, PHGDH, PIGK, PLAAT4, PLCB1, PLP1, PLPP1, PLSCR4, POLE2, POSTN, PRSS23, PTPRN2, PXDN, RHOBTB3, ROBO1, RPS4Y1, RTN1, S100A8, SCARB1,
SCGB1D2, SCGB2A1, SCRG1, SDC2, SERPINE2, SGCE, SKIC8, SLC1A1, SLC26A2, SLC4A4, SOBP, SORL1, SOX10, SPA17, SPARC, SPDEF, SPP1, TAGLN, TCF4, TFF3, TFPI, TIMP3, TMEM47, TMEM50A, TMSB15A,
TMT1A, TMX4, TNFSF10, TNS3, TPM1, TRAK2, TSPAN8, TUSC3, UGDH, UGT2B28, VAV3, WASF1, WNT5A, WWTR1
